# LJP008 PC3 24H-pracinostat-10

Organism: Homo sapiens
Source: Enrichr library LINCS L1000 Chem Pert
Set type: genes differentially expressed after treatment with a drug or compound
Resource: https://clue.io/

Up-regulated or higher (172):
SLC25A4, GSTM3, RARRES2, ATF3, MAN1A1, STAT1, DACH1, SGK1, BLNK, AAMDC, TM7SF2, HCP5, H4C8, FGFR4, SQSTM1, FAM117A, BAMBI, ID2, CSRP1, THBS1, REG1A, DSE, MAPRE2, NFIL3, THEMIS2,
CUTA, CCN2, SLC2A5, CTR9, CRISPLD2, CHGB, ZNF331, MRS2, GLO1, DUSP6, GATA3, NEAT1, SERPINE1, PLA2G15, L1CAM, MAGEA6, RAD9A, ITPR1, SERPINB1, SEPHS2, TARS1, NEDD9, IFI27, CCDC86, PALLD,
LGMN, CYB5A, CITED2, ADH1B, MLF1, NOL7, CCND3, CCNA1, TPD52, PIM2, STOM, PRKAR2B, TUFT1, BIRC3, GSDMB, IFI30, ARFIP2, CHST12, SERPINB9, SKIC2, SSR3, PRPF4, NHERF1, CAV2, MID1,
ENPP1, ARHGAP29, SLC19A2, GCH1, WIPI1, TNFSF10, GRWD1, DUSP10, RAB11FIP1, H1-2, LTA4H, RNF128, MCOLN1, PMAIP1, CCT2, HSPA1A, PLK2, VNN1, H2AC6, GET1, GNS, RRAGD, GLCE, KLHL24, MALT1,
PSAP, SOX4, PRKCI, BZW2, MAGEA3, LRP4, TUBB2B, EFNB2, DNAJC6, MAPKAPK5, TRIM36, EDNRB, SYNE2, CYBB, MARCHF3, IFI44L, TIPARP, STIMATE, BAG6, AP3D1, GAGE3, MEGF9, FZD7, CES1, RND1,
TKTL1, DNAJB1, ARL4C, ALDOC, EZR, CLGN, NEU1, ALDOA, AKAP12, CDKN1C, RETREG1, TBX3, MYCL, SULT1C2, TUBB2A, MMP1, IDI1, PEG10, WDTC1, CD24, MAN2B1, FOLR1, H3C10, SC5D, TPP1,
LBH, GRN, CAP1, MAOB, GBP2, ABCF3, ATP6V1D, IFI6, ME1, ARPC4, NOSIP, NCF2, GCLC, INSIG1, SEMA6A, CDKN1A, CARMIL1, JUND, ATP6V0D1, DDX17, TNFAIP3, HLA-DQA1

Down-regulated or lower (165):
FOSL1, HOMER3, MPO, ABR, ZFP36L1, SLC35F2, PRNP, MALL, PDLIM1, CCL19, PRG2, COL6A1, ANP32E, ASPM, SRI, RANGRF, HOXB6, STEAP3, TMF1, RDX, RUFY3, HDDC2, RAD23B, HOXB2, HOXB7,
NUP62, TLCD3A, SPRY2, ANO1, APOBEC3B, UBE2E3, PGM1, SLC16A3, HMGA2, S100A2, DENND1B, NIBAN1, TMEM87A, CCL21, SLC47A1, NID1, ZWINT, YKT6, MPRIP, DKK1, PHLDA1, TPBG, IFI16, QKI, TNPO1,
AUTS2, CDK2AP1, HMMR, ADORA2B, FOXM1, LOXL1, HMGB2, STAT6, SORBS3, CHD9, GALNT12, PDE4A, IGFBP6, AMIGO2, KIF20A, FSTL1, IGFBP7, CDK1, COL5A2, EREG, NT5E, KLK11, TLK1, NMI, BIRC5,
MZT2A, JADE2, ACOX2, PCLAF, GRIA2, DCTD, LMNB1, UBE2C, CCNB2, CD99, UFC1, SLC2A10, HOPX, RAB25, CXCL14, NRP1, SUCLG2, LSM5, EFHD2, UBE2E1, COL18A1, DUSP4, COL6A2, NSD2, MZT2B,
ADI1, FST, KEAP1, HOXA10, MAPK13, MAP4K4, MSLN, ANP32B, DPYSL3, CBR3, EPCAM, IGFBP4, ALDH5A1, LAPTM5, OBSL1, ESR1, TOP2A, HPGD, ALDH1A3, YBX3, MLPH, CYBRD1, S100A6, TYMS, CDCA3,
YWHAE, USP22, MGLL, HNRNPA3, ZNF532, HDGFL3, PRC1, ADCY7, POLE2, SMAD3, ANK3, EPN2, LPAR1, WDR82, FXYD5, PCBD1, TM4SF1, FEZ2, MCM5, TNS3, ALCAM, S100A7, NRIP1, CRTAP, MLLT11,
ACSL5, SLC5A3, CCNA2, SMC4, PLK1, N4BP2L2, HSPD1, ANXA1, FABP5, MBNL1, HMGCS2, STAG2, RAMP1, PDGFC, DNAJC9
